# gossypol-6058

Organism: Homo sapiens
Source: Harmonizome dataset CMAP Signatures of Differentially Expressed Genes for Small Molecules
Set type: small molecule perturbation
Association: gene-small molecule associations by differential expression of gene following small molecule perturbation
Measurement: gene expression by microarray

Increased expression (97):
- ACTA1 (actin alpha 1, skeletal muscle)
- ALDH6A1 (aldehyde dehydrogenase 6 family member A1)
- AMPD3 (adenosine monophosphate deaminase 3)
- ARHGAP26 (Rho GTPase activating protein 26)
- ATF3 (activating transcription factor 3)
- ATP1A3 (ATPase Na+/K+ transporting subunit alpha 3)
- ATXN2L (ataxin 2 like)
- BHLHE40 (basic helix-loop-helix family member e40)
- BLK (BLK proto-oncogene, Src family tyrosine kinase)
- BTF3P11 (basic transcription factor 3 pseudogene 11)
- C8A (complement C8 alpha chain)
- CABP2 (calcium binding protein 2)
- CACNG5 (calcium voltage-gated channel auxiliary subunit gamma 5)
- CBARP (CACN subunit beta associated regulatory protein)
- CCL23 (C-C motif chemokine ligand 23)
- CD70 (CD70 molecule)
- CDHR2 (cadherin related family member 2)
- CFAP410 (cilia and flagella associated protein 410)
- CHAC1 (ChaC glutathione specific gamma-glutamylcyclotransferase 1)
- CHRNA10 (cholinergic receptor nicotinic alpha 10 subunit)
- CRLF2 (cytokine receptor like factor 2)
- CROCC (ciliary rootlet coiled-coil, rootletin)
- CST4 (cystatin S)
- CTAG2 (cancer/testis antigen 2)
- CYP27A1 (cytochrome P450 family 27 subfamily A member 1)
- CYP4F8 (cytochrome P450 family 4 subfamily F member 8)
- DBH (dopamine beta-hydroxylase)
- DDIT3 (DNA damage inducible transcript 3)
- DDIT4 (DNA damage inducible transcript 4)
- DNAJB5 (DnaJ heat shock protein family (Hsp40) member B5)
- DOK4 (docking protein 4)
- DUSP9 (dual specificity phosphatase 9)
- EDA (ectodysplasin A)
- EMID1 (EMI domain containing 1)
- FHL1 (four and a half LIM domains 1)
- FRS3 (fibroblast growth factor receptor substrate 3)
- GAP43 (growth associated protein 43)
- GAS7 (growth arrest specific 7)
- GLP1R (glucagon like peptide 1 receptor)
- GPR183 (G protein-coupled receptor 183)
- GRK4 (G protein-coupled receptor kinase 4)
- GRM4 (glutamate metabotropic receptor 4)
- GRM8 (glutamate metabotropic receptor 8)
- HCG4B (HLA complex group 4B)
- HSPA6 (heat shock protein family A (Hsp70) member 6)
- IGFBP3 (insulin like growth factor binding protein 3)
- IGFBP5 (insulin like growth factor binding protein 5)
- INHBE (inhibin subunit beta E)
- ITPR1 (inositol 1,4,5-trisphosphate receptor type 1)
- JPH3 (junctophilin 3)
- KCND3 (potassium voltage-gated channel subfamily D member 3)
- KIF1C (kinesin family member 1C)
- KIF21B (kinesin family member 21B)
- LILRB3 (leukocyte immunoglobulin like receptor B3)
- MBL1P (mannose binding lectin 1, pseudogene)
- MEF2D (myocyte enhancer factor 2D)
- MIR622 (microRNA 622)
- MUC5AC (mucin 5AC, oligomeric mucus/gel-forming)
- NDRG1 (N-myc downstream regulated 1)
- NRL (neural retina leucine zipper)
- NUPR1 (nuclear protein 1, transcriptional regulator)
- PARP11 (poly(ADP-ribose) polymerase family member 11)
- PAX8 (paired box 8)
- PCDHB17P (protocadherin beta 17 pseudogene)
- PDLIM5 (PDZ and LIM domain 5)
- PHLDA1 (pleckstrin homology like domain family A member 1)
- PPP1R15A (protein phosphatase 1 regulatory subunit 15A)
- PPP2R1B (protein phosphatase 2 scaffold subunit Abeta)
- PRB1 (proline rich protein BstNI subfamily 1)
- PRDM9 (PR/SET domain 9)
- PRKACG (protein kinase cAMP-activated catalytic subunit gamma)
- PTGER3 (prostaglandin E receptor 3)
- RAB3B (RAB3B, member RAS oncogene family)
- RAG2 (recombination activating 2)
- RNF126P1 (ring finger protein 126 pseudogene 1)
- SAA3P (serum amyloid A3, pseudogene)
- SAMD9 (sterile alpha motif domain containing 9)
- SARM1 (sterile alpha and TIR motif containing 1)
- SLC11A1 (solute carrier family 11 member 1)
- SLC22A7 (solute carrier family 22 member 7)
- SLC7A11 (solute carrier family 7 member 11)
- SPOCK3 (SPARC (osteonectin), cwcv and kazal like domains proteoglycan 3)
- SPTLC3 (serine palmitoyltransferase long chain base subunit 3)
- SRPK3 (SRSF protein kinase 3)
- SSX1 (SSX family member 1)
- STS (steroid sulfatase)
- SUPT20H (SPT20 homolog, SAGA complex component)
- TPMT (thiopurine S-methyltransferase)
- TRPC4 (transient receptor potential cation channel subfamily C member 4)
- TRPM1 (transient receptor potential cation channel subfamily M member 1)
- ULBP1 (UL16 binding protein 1)
- UPF3A (UPF3A regulator of nonsense mediated mRNA decay)
- VEGFA (vascular endothelial growth factor A)
- VLDLR (very low density lipoprotein receptor)
- WNT8B (Wnt family member 8B)
- ZNF44 (zinc finger protein 44)
- ZNF695 (zinc finger protein 695)

Decreased expression (97):
- FHOD1 (formin homology 2 domain containing 1)
- E2F8 (E2F transcription factor 8)
- RHOBTB2 (Rho related BTB domain containing 2)
- DYNC2H1 (dynein cytoplasmic 2 heavy chain 1)
- BPGM (bisphosphoglycerate mutase)
- POLE2 (DNA polymerase epsilon 2, accessory subunit)
- SUV39H2 (SUV39H2 histone lysine methyltransferase)
- ZNF767P (zinc finger family member 767, pseudogene)
- TRIM5 (tripartite motif containing 5)
- KIFC1 (kinesin family member C1)
- POMT2 (protein O-mannosyltransferase 2)
- MMP3 (matrix metallopeptidase 3)
- PMP22 (peripheral myelin protein 22)
- RALGPS2 (Ral GEF with PH domain and SH3 binding motif 2)
- RPIA (ribose 5-phosphate isomerase A)
- SPC25 (SPC25 component of NDC80 kinetochore complex)
- OPA3 (outer mitochondrial membrane lipid metabolism regulator OPA3)
- RP2 (RP2 activator of ARL3 GTPase)
- ERCC6 (ERCC excision repair 6, chromatin remodeling factor)
- ARHGEF1 (Rho guanine nucleotide exchange factor 1)
- FAM204A (family with sequence similarity 204 member A)
- CLEC16A (C-type lectin domain containing 16A)
- DNA2 (DNA replication helicase/nuclease 2)
- SYCP2 (synaptonemal complex protein 2)
- ASAP1 (ArfGAP with SH3 domain, ankyrin repeat and PH domain 1)
- FBXO3 (F-box protein 3)
- ZBED1 (zinc finger BED-type containing 1)
- WDCP (WD repeat and coiled coil containing)
- CHST10 (carbohydrate sulfotransferase 10)
- VWA1 (von Willebrand factor A domain containing 1)
- ABHD17B (abhydrolase domain containing 17B, depalmitoylase)
- IL17RB (interleukin 17 receptor B)
- KLHL26 (kelch like family member 26)
- TSPYL2 (TSPY like 2)
- LOXL1 (lysyl oxidase like 1)
- EHMT1 (euchromatic histone lysine methyltransferase 1)
- CBR3 (carbonyl reductase 3)
- GLI3 (GLI family zinc finger 3)
- POP1 (POP1 ribonuclease P/MRP subunit)
- B3GNT1
- TTF2 (transcription termination factor 2)
- BMP4 (bone morphogenetic protein 4)
- HSPA2 (heat shock protein family A (Hsp70) member 2)
- CEMIP2 (cell migration inducing hyaluronidase 2)
- REEP1 (receptor accessory protein 1)
- PLCB3 (phospholipase C beta 3)
- EFNA3 (ephrin A3)
- RAB30 (RAB30, member RAS oncogene family)
- ERCC6L (ERCC excision repair 6 like DNA helicase)
- SP1 (Sp1 transcription factor)
- KLHL21 (kelch like family member 21)
- ADCY7 (adenylate cyclase 7)
- ARRB1 (arrestin beta 1)
- BAHCC1 (BAH domain and coiled-coil containing 1)
- KCNS3 (potassium voltage-gated channel modifier subfamily S member 3)
- ZBTB48 (zinc finger and BTB domain containing 48)
- DNAJC28 (DnaJ heat shock protein family (Hsp40) member C28)
- TPST2 (tyrosylprotein sulfotransferase 2)
- PLCXD1 (phosphatidylinositol specific phospholipase C X domain containing 1)
- CRY2 (cryptochrome circadian regulator 2)
- MSX1 (msh homeobox 1)
- DRC9 (dynein regulatory complex subunit 9)
- CCNJ (cyclin J)
- NEK11 (NIMA related kinase 11)
- ZNF532 (zinc finger protein 532)
- SLC26A2 (solute carrier family 26 member 2)
- NPY1R (neuropeptide Y receptor Y1)
- WLS (Wnt ligand secretion mediator)
- F2R (coagulation factor II thrombin receptor)
- WDR37 (WD repeat domain 37)
- RHPN1-AS1 (RHPN1 antisense RNA 1)
- NACC2 (NACC family member 2)
- DGAT1 (diacylglycerol O-acyltransferase 1)
- TESC (tescalcin)
- STAG3L4 (STAG3 cohesin complex component like 4 (pseudogene))
- CDCA8 (cell division cycle associated 8)
- RBL1 (RB transcriptional corepressor like 1)
- PORCN (porcupine O-acyltransferase)
- ZNF573 (zinc finger protein 573)
- ABCC6 (ATP binding cassette subfamily C member 6)
- CHML (CHM like Rab escort protein)
- TRAPPC14 (trafficking protein particle complex subunit 14)
- EPB41L5 (erythrocyte membrane protein band 4.1 like 5)
- NOL12 (nucleolar protein 12)
- ZNF227 (zinc finger protein 227)
- C1orf115 (chromosome 1 open reading frame 115)
- POM121 (POM121 transmembrane nucleoporin)
- NES (nestin)
- ZNF83 (zinc finger protein 83)
- NAT1 (N-acetyltransferase 1)
- SLC68A1 (solute carrier family 68 member 1)
- EOGT (EGF domain specific O-linked N-acetylglucosamine transferase)
- COPZ2 (coat protein complex I subunit zeta 2)
- PCNX4 (pecanex 4)
- PCDHB8 (protocadherin beta 8)
- CHST12 (carbohydrate sulfotransferase 12)
- ERCC4 (ERCC excision repair 4, endonuclease catalytic subunit)
